CPC006 HT29 24H-bibr1532-80.0
Homo sapiens, Enrichr library LINCS L1000 Chem Pert

Set type: genes differentially expressed after treatment with a drug or compound
Resource: https://clue.io/

Up-regulated or higher (107):
- ABCA1 (ATP binding cassette subfamily A member 1)
- ABCC5 (ATP binding cassette subfamily C member 5)
- ABR (ABR activator of RhoGEF and GTPase)
- ACTG1 (actin gamma 1)
- ADH5 (alcohol dehydrogenase 5 (class III), chi polypeptide)
- AFF1 (ALF transcription elongation factor 1)
- AGPAT2 (1-acylglycerol-3-phosphate O-acyltransferase 2)
- AGRN (agrin)
- ALOX5AP (arachidonate 5-lipoxygenase activating protein)
- ANKRD12 (ankyrin repeat domain 12)
- ANP32A (acidic nuclear phosphoprotein 32 family member A)
- AOX1 (aldehyde oxidase 1)
- APOBEC3A (apolipoprotein B mRNA editing enzyme catalytic subunit 3A)
- AQP7 (aquaporin 7)
- ASRGL1 (asparaginase and isoaspartyl peptidase 1)
- ATRAID (all-trans retinoic acid induced differentiation factor)
- B9D2 (B9 domain containing 2)
- BMP3 (bone morphogenetic protein 3)
- BNC2 (basonuclin zinc finger protein 2)
- BTF3P11 (basic transcription factor 3 pseudogene 11)
- C2CD5 (C2 calcium dependent domain containing 5)
- CAPRIN1 (cell cycle associated protein 1)
- CBLL1 (Cbl proto-oncogene like 1)
- CCND2 (cyclin D2)
- CD81 (CD81 molecule)
- CDC42EP4 (CDC42 effector protein 4)
- CDH3 (cadherin 3)
- CDHR1 (cadherin related family member 1)
- CEBPD (CCAAT enhancer binding protein delta)
- CEP76 (centrosomal protein 76)
- CEP97 (centrosomal protein 97)
- CHP2 (calcineurin like EF-hand protein 2)
- CLN3 (CLN3 lysosomal/endosomal transmembrane protein, battenin)
- CLN8 (CLN8 transmembrane ER and ERGIC protein)
- COCH (cochlin)
- COL4A3 (collagen type IV alpha 3 chain)
- COMMD8 (COMM domain containing 8)
- CPA4 (carboxypeptidase A4)
- CPD (carboxypeptidase D)
- CPED1 (cadherin like and PC-esterase domain containing 1)
- CRTC3 (CREB regulated transcription coactivator 3)
- CRY2 (cryptochrome circadian regulator 2)
- DCAF11 (DDB1 and CUL4 associated factor 11)
- DNAH9 (dynein axonemal heavy chain 9)
- DYNC2LI1 (dynein cytoplasmic 2 light intermediate chain 1)
- EDA2R (ectodysplasin A2 receptor)
- EP300 (EP300 lysine acetyltransferase)
- FBXO9 (F-box protein 9)
- FOXM1 (forkhead box M1)
- HUNK (hormonally up-regulated Neu-associated kinase)
- HUS1 (HUS1 checkpoint clamp component)
- ICAM3 (intercellular adhesion molecule 3)
- IDUA (alpha-L-iduronidase)
- IFT122 (intraflagellar transport 122)
- IGFBP1 (insulin like growth factor binding protein 1)
- IGHM (immunoglobulin heavy constant mu)
- IL22RA1 (interleukin 22 receptor subunit alpha 1)
- INO80B (INO80 complex subunit B)
- ITGA4 (integrin subunit alpha 4)
- ITGB5 (integrin subunit beta 5)
- ITGB6 (integrin subunit beta 6)
- JUN (Jun proto-oncogene, AP-1 transcription factor subunit)
- KCNA3 (potassium voltage-gated channel subfamily A member 3)
- KDM4A (lysine demethylase 4A)
- LIMCH1 (LIM and calponin homology domains 1)
- LPCAT4 (lysophosphatidylcholine acyltransferase 4)
- MAIP1 (matrix AAA peptidase interacting protein 1)
- METTL4 (methyltransferase 4, N6-adenosine)
- MLEC (malectin)
- NEU2 (neuraminidase 2)
- NOC2L (NOC2 like nucleolar associated transcriptional repressor)
- NOS2 (nitric oxide synthase 2)
- NPAS2 (neuronal PAS domain protein 2)
- NPHP4 (nephrocystin 4)
- NRF1 (nuclear respiratory factor 1)
- NSDHL (NAD(P) dependent 3-beta-hydroxysteroid dehydrogenase NSDHL)
- NSUN6 (NOP2/Sun RNA methyltransferase 6)
- NUP85 (nucleoporin 85)
- OSBPL7 (oxysterol binding protein like 7)
- PATJ (PATJ crumbs cell polarity complex component)
- PAX4 (paired box 4)
- PDGFRA (platelet derived growth factor receptor alpha)
- PLCE1 (phospholipase C epsilon 1)
- POU3F2 (POU class 3 homeobox 2)
- PTK2B (protein tyrosine kinase 2 beta)
- PTMA (prothymosin alpha)
- PTN (pleiotrophin)
- RPAP1 (RNA polymerase II associated protein 1)
- RRP8 (ribosomal RNA processing 8)
- SIGLEC8 (sialic acid binding Ig like lectin 8)
- SLC27A3 (solute carrier family 27 member 3)
- SMC1A (structural maintenance of chromosomes 1A)
- SNCA (synuclein alpha)
- SPICE1 (spindle and centriole associated protein 1)
- STK17A (serine/threonine kinase 17a)
- SULT1E1 (sulfotransferase family 1E member 1)
- SYNRG (synergin gamma)
- TAF6 (TATA-box binding protein associated factor 6)
- TALDO1 (transaldolase 1)
- TANC2 (tetratricopeptide repeat, ankyrin repeat and coiled-coil containing 2)
- TGM2 (transglutaminase 2)
- UBR7 (ubiquitin protein ligase E3 component n-recognin 7)
- WFDC8 (WAP four-disulfide core domain 8)
- WNT7A (Wnt family member 7A)
- WSB2 (WD repeat and SOCS box containing 2)
- ZBTB24 (zinc finger and BTB domain containing 24)
- ZNF821 (zinc finger protein 821)

Down-regulated or lower (54):
- ALDH9A1 (aldehyde dehydrogenase 9 family member A1)
- ALDOA (aldolase, fructose-bisphosphate A)
- AGO1 (argonaute RISC component 1)
- AP3S2 (adaptor related protein complex 3 subunit sigma 2)
- GMCL1 (germ cell-less 1, spermatogenesis associated)
- SKIC2 (SKI2 subunit of superkiller complex)
- PRUNE1 (prune exopolyphosphatase 1)
- ZYX (zyxin)
- ESRP2 (epithelial splicing regulatory protein 2)
- CCL18 (C-C motif chemokine ligand 18)
- CHRNB1 (cholinergic receptor nicotinic beta 1 subunit)
- PLCB3 (phospholipase C beta 3)
- ASIC2 (acid sensing ion channel subunit 2)
- DSCR4 (Down syndrome critical region 4)
- CIB2 (calcium and integrin binding family member 2)
- DEPDC5 (DEP domain containing 5, GATOR1 subcomplex subunit)
- CLEC1B (C-type lectin domain family 1 member B)
- CENPE (centromere protein E)
- ASGR1 (asialoglycoprotein receptor 1)
- IFNA2 (interferon alpha 2)
- GNAI3 (G protein subunit alpha i3)
- ZNF839 (zinc finger protein 839)
- ATP4B (ATPase H+/K+ transporting subunit beta)
- ZPBP (zona pellucida binding protein)
- ARHGAP25 (Rho GTPase activating protein 25)
- CRIM1 (cysteine rich transmembrane BMP regulator 1)
- BRD4 (bromodomain containing 4)
- NOS3 (nitric oxide synthase 3)
- OXCT1 (3-oxoacid CoA-transferase 1)
- EGFR (epidermal growth factor receptor)
- CD59 (CD59 molecule (CD59 blood group))
- DSC3 (desmocollin 3)
- CRYZ (crystallin zeta)
- GOLPH3L (golgi phosphoprotein 3 like)
- DDB2 (damage specific DNA binding protein 2)
- AURKA (aurora kinase A)
- WDR26 (WD repeat domain 26)
- ABHD2 (abhydrolase domain containing 2, acylglycerol lipase)
- ZSCAN12 (zinc finger and SCAN domain containing 12)
- GOSR1 (golgi SNAP receptor complex member 1)
- SKP1 (S-phase kinase associated protein 1)
- RBM6 (RNA binding motif protein 6)
- ICOS (inducible T cell costimulator)
- TUBB6 (tubulin beta 6 class V)
- DCTN5 (dynactin subunit 5)
- LCOR (ligand dependent nuclear receptor corepressor)
- HCG4B (HLA complex group 4B)
- DHRS2 (dehydrogenase/reductase 2)
- MTF2 (metal response element binding transcription factor 2)
- ARHGAP35 (Rho GTPase activating protein 35)
- ATF4 (activating transcription factor 4)
- GDPD5 (glycerophosphodiester phosphodiesterase domain containing 5)
- BRAP (BRCA1 associated protein)
- SGF29 (SAGA complex associated factor 29)
